# Medroxyprogesterone acetate_SK-MEL-2

Organism: Homo sapiens
Source: Harmonizome dataset Tahoe Therapeutics Tahoe 100M Perturbation Atlas
Set type: drug perturbation
Association: gene-drug perturbation associations by differential expression of gene following drug perturbation
Measurement: gene expression by RNA-seq

Medroxyprogesterone acetate perturbation in SK-MEL-2 cell line (Tahoe Therapeutics)

Increased expression (100):
AKAP12, PKM, GAPDH, SERPINA3, NLGN1, LDHA, PGK1, CTSB, ANGPTL4, ENO1, IGFBP3, NRG3, FLNA, SFTPA2, TM4SF1, OSBPL10, IFI6, APOD, ERO1A, TNNC1, DST, EGLN1, TANC2, IGF2BP2, ANXA5,
EEF2, PPFIA1, SOX10, PHLDA1, USP22, SPTBN1, SLC26A2, GBE1, MAGI2, PDIA3, MMAB, EEF1G, NAV2, NDRG1, SVIL, IFI44L, PITPNC1, ATP1A4, EIF4G2, CCND1, IGF1R, LOC112694756, MCL1, LINGO2, RANGAP1,
MKI67, H2AC6, PLAT, KLF9, NUFIP2, GLUL, PLOD1, CCND3, CD59, ZC3H7B, GNAI2, WNK1, BRD2, B2M, SFT2D2, ERC2, DIAPH1, FTH1, ARFGEF3, BACE2, APOLD1, CD109, FAM78B, VDAC1, USP53,
MEF2A, CD63, RIGI, NFE2L1, ZKSCAN1, FAM13A, IFIT3, YBX3, MKRN1, RPL39, PRKAR1A, CORO1C, MYO9B, SLC25A17, KANK1, RUNX1, MMP12, DTX3L, SCD, VAPB, ZNF114, RPL36, WAC, BNIP3L, ACTN1

Decreased expression (100):
FMN1, VIM, HSPA5, LSAMP, FN1, SERPINE2, HSP90AB1, FRMD4A, HSP90B1, CANX, GLS2, NEDD4L, FRMD5, CXCL8, NAP1L1, GOLGA4, EXT1, FHIT, EIF1, SREBF2, PTMA, SLC39A11, ARL6IP1, NPM1, PRELID2,
MORF4L2, IMMP2L, IL1RAP, IL1RAPL1, RPL23, TMSB10, MAGI3, CTNNA1, CHD1, CDH13, GNAI3, CHST11, HERC4, SBF2, TSC22D2, EXOC4, CALM2, TFRC, TPTEP2-CSNK1E, PRRC2C, KAZN, ZCCHC7, THOC2, OGA, FTL,
BRWD3, DYNC1H1, TFDP2, ERBIN, JMJD1C, GARS1, ZSWIM6, ARB2A, HDAC4, TBC1D22A, EYA1, RYBP, NAMPT, TMEM131, CLIP4, CUL3, NUCKS1, ATM, RPS3, MEMO1, ANLN, TRA2A, SKP1, NPR2, ITGB3,
RASA2, AFF4, UBE2E2, FNDC3B, CLIC4, P4HA1, CLEC2D, OXSR1, KDM5B, SMYD3, COX7B2, TRIM33, PABPC1, HNRNPH1, ASXL1, PPP2R3A, RPS21, ZFAND3, FNIP1, VPS13A, RPL5, ADAM17, FBXW7, MARCHF1, IFRD1
